CPC006 PC3 6H-geldanamycin-10.0
Homo sapiens, Enrichr library LINCS L1000 Chem Pert

Set type: genes differentially expressed after treatment with a drug or compound
Resource: https://clue.io/

Up-regulated or higher (123):
ABHD2, ACTN2, AIF1, AKAP8L, ALDOB, AMZ2, ANKRD12, ANP32A, ASPHD1, ASRGL1, ATP11B, ATP2B2, ATP2C1, AURKA, BBLN, BLNK, BLOC1S1, BSPRY, C5, CAPZA2, CASP6, CBLL1, CCDC144A, CCL25, CD81,
CDH3, CDHR1, CENPC, CFAP410, CHST5, CIB2, CLEC16A, CNTN1, CRB1, CREBBP, CRTAP, CSF1, CTSZ, CZIB, DDX19A, DHX9, DICER1, DNAH17, EML3, ENSA, EP300, EPAS1, EPN2, ERGIC3, ERLIN1,
ETF1, FASTKD1, FBXL6, FBXO11, FKBP1A, FRS3, FSCN1, GADD45A, GDI2, GID8, GNB1, GNRHR, GREM2, GRM4, HESX1, HINT1, HNRNPH2, HSD17B11, HSP90B1, HSPH1, IAPP, IARS1, IFNA2, IGHM, IL1RN,
ITGA10, JUN, KNG1, LHX1, LMO4, MACF1, MAPKAPK5-AS1, MELK, MNAT1, MSX1, MVB12B, NQO2, NR3C1, NREP, NRSN2, NRTN, OSER1, PGGHG, PHGDH, PKLR, PLS1, PLSCR2, PLXNA1, POLD4, POLG2,
PPIB, PRKAG2, PSG3, PTK2B, PTMA, RFPL2, RFX1, RGS5, RIMS2, RITA1, RPA2, RPL18, RREB1, SLC29A1, SLC30A10, SOD2, SOX11, SPATA6, SPINK2, STIMATE, SYT11, VEGFA, ZNF586

Down-regulated or lower (40):
- AASS (aminoadipate-semialdehyde synthase)
- ACKR1 (atypical chemokine receptor 1 (Duffy blood group))
- ADAP2 (ArfGAP with dual PH domains 2)
- AMDHD2 (amidohydrolase domain containing 2)
- ANO10 (anoctamin 10)
- APOE (apolipoprotein E)
- ARID5B (AT-rich interaction domain 5B)
- ASAP2 (ArfGAP with SH3 domain, ankyrin repeat and PH domain 2)
- ATF1 (activating transcription factor 1)
- ATP2B1 (ATPase plasma membrane Ca2+ transporting 1)
- BAHCC1 (BAH domain and coiled-coil containing 1)
- BBIP1 (BBSome interacting protein 1)
- BBS4 (Bardet-Biedl syndrome 4)
- BDH2 (3-hydroxybutyrate dehydrogenase 2)
- BZW1 (basic leucine zipper and W2 domains 1)
- C1QB (complement C1q B chain)
- CARMIL1 (capping protein regulator and myosin 1 linker 1)
- CELSR3 (cadherin EGF LAG seven-pass G-type receptor 3)
- CLDN7 (claudin 7)
- CTRL (chymotrypsin like)
- ELOC (elongin C)
- GRM5 (glutamate metabotropic receptor 5)
- HNRNPH3 (heterogeneous nuclear ribonucleoprotein H3)
- ID4 (inhibitor of DNA binding 4)
- IGFBP1 (insulin like growth factor binding protein 1)
- INTS3 (integrator complex subunit 3)
- ITCH (itchy E3 ubiquitin protein ligase)
- JPT2 (Jupiter microtubule associated homolog 2)
- KLHL23 (kelch like family member 23)
- LDAH (lipid droplet associated hydrolase)
- LOC220594
- NCK2 (NCK adaptor protein 2)
- NEU2 (neuraminidase 2)
- NR3C1 (nuclear receptor subfamily 3 group C member 1)
- NR3C2 (nuclear receptor subfamily 3 group C member 2)
- NRG1 (neuregulin 1)
- RUVBL1 (RuvB like AAA ATPase 1)
- STX4 (syntaxin 4)
- TLCD3A (TLC domain containing 3A)
- UGGT1 (UDP-glucose glycoprotein glucosyltransferase 1)
